Nizatidine-1653 mg/kg in Corn Oil-Rat-Heart-5d
Rattus norvegicus, Enrichr library DrugMatrix

Set type: genes differentially expressed in rat or human cells and tissues after a compound
Resource: https://ntp.niehs.nih.gov/drugmatrix/

Up-regulated or higher (328):
Abra, Acaa2, Acacb, Acadm, Acox1, Acsl1, Actn2, Actr10, Adamts9, Adora3, Afg3l2, Akr1a1, Akr1b1, Akt1, Akt2, Alas1, Alas2, Alox15, Amhr2, Anapc5, Ankmy2, Anxa1, Aoc3, Ap1g1, Arf4,
Arid2, Arl8b, Arrdc2, Asxl1, Atf3, Atp1b1, Atp5f1a, Atp5f1d, Atp5mc1, Atp5mc3, Atp5mf, Atp5pb, Atp5po, Atp6v1f, Bag3, Baiap2, Bckdk, Bmp1, Btf3, Bzw2, Canx, Casq2, Cavin1, Cavin3, Ccdc141,
Ccl2, Ccl5, Ccng1, Cd36, Cd48, Cd63, Cd74, Cdc50a, Cebpd, Chchd3, Chkb, Ciao2b, Cidea, Clic2, Clk4, Clu, Cmbl, Cog2, Cope, Cops4, Cox18, Cpeb4, Cpt1b, Cpt2, Crat,
Cs, Csde1, Csrp3, Cstb, Ctbp1, Ctdsp1, Ctla2a, Cxcl11, Cycs, Cyp4b1, Dab2ip, Dcn, Ddit4l, Ddx54, Decr1, Dennd5a, Depp1, Dhrs7c, Dnpep, Dohh, Dot1l, Dus1l, Dusp11, Eef2, Eif2s3,
Eif4ebp1, Eif5, Eif5b-ps1, Emc10, Enc1, Etf1, Fbxw5, Fgf1, Fgf9, Fgl2, Fhl1, Fitm1, Folr1, Fth1, Fundc1, Gadd45a, Gamt, Gclm, Gdi2, Gfpt2, Glod5, Glul, Gnpat, Got2, Gpihbp1,
Gpr21, Gspt1, Gsta2, Gstp1, Hadh, Hadhb, Hbp1, Herpud1, Hipk1, Hmga2, Hmox1, Hrg, Hspa8, Hspb6, Hspb7, Hspb8, Idh3g, Ifngr1, Inhbe, Ipo13, Ivns1abp, Jade1, Jam2, Kars1, Kat2b,
Kdelr1, Kgd4, Klf9, Klhl41, Lamb2, Lamp1, Lamp2, Lamtor1, Lamtor2, Laptm4b, Ldha, Ldhal1, Lhcgr, Lmcd1, LOC120101643, LOC690109, Lrg1, Ltbp4, Macrod1, Maf1, Map3k12, Mcl1, Mdh1, Mdh2, Mfn2,
Minpp1, Mrpl16, Mrpl32, Mrpl42, Mrpl43, Mrps14, Mrps23, Mrps25, Mtmr6, Mtus1, Mxd4, Mybpc3, Myh9, Myo1b, Mypn, Napg, Ndel1, Ndfip1, Ndufa5, Ndufb8, Ndufs7, Nedd8, Nfib, Nlgn2, Nme2,
Nnt, Npepl1, Nudt4, Obscn, P4hb, Palm2akap2, Pccb, Pcmtd2, Pcsk6, Pde4dip, Pdk1, Pdk2, Pdk4, Pdlim1, Pdlim3, Pdlim4, Pdp1, Pef1, Per1, Pgm1, Phb2, Phldb1, Plat, Plbd2, Plcd1,
Plk2, Plpp3, Pnpla2, Pole4, Popdc2, Ppif, Ppp1cb, Ppp2ca, Prdx1, Psmb7, Psmd12, Psme4, Ptgr2, Ptp4a3, Rab11fip5, Rack1, Rapgef5, Rbbp7, Rbis, Resf1, Rhoc, Rnasek, Rnf10, Rock2, Rpl12,
Rpl6, Rps10, Rps20, Rrad, Rtl8a, Rtn2, Scn1b, Scn4a, Scn7a, Sctr, Sdf4, Sec31a, Selenbp1, Selenop, Sertad1, Sesn1, Slc25a4, Slc2a4, Slc4a1ap, Slc6a8, Smim3, Snw1, Snx3, Sod2, Sparcl1,
Spcs3, Spry1, Srsf11, Srsf5, Sult1a1, Tacr1, Tagln2, Tarbp2, Tcp1, Tcp11l2, Tfam, Tfrc, Timm13, Timm23, Timp4, Tmed2, Tmem212, Tmem223, Tmem252, Tmem38a, Tmem50b, Tmod1, Tnfrsf12a, Tnfsf12, Tnni3,
Tnni3k, Tob2, Tpm4, Tpt1, Trappc13, Trex1, Tsc22d3, Tspan12, Ttc1, Ttn, Tuba1b, Txnip, Ube2b, Ube2g2, Ubr5, Uqcrc2, Urod, Vegfa, Vps25, Vps4a, Vps51, Vwf, Wbp2, Wdr18, Wls,
Xirp1, Zfp189, Zfp36

Down-regulated or lower (272):
Capg, Wipf1, Ucp2, St3gal6, Arf5, Sulf2, LOC685548, Son, Sike1, Rangrf, Dusp3, Hmgb1, Lum, Ibsp, Mrpl28, Fam162a, Tcf4, Amfr, Emc2, Hnrnpk, Irf2bpl, Mrfap1, Cxcl12, Pts, Myl3,
Podxl, Cox6a2, RT1-Da, Ndufa10l1, Ywhag, Pofut2, Mlip, Ndufs2, Lzts2, Adamts1, Spop, Rere, Tle5, Hk1, Nexn, Itm2c, Rpsa, Echs1, Slc25a20, Psmb3, Acat1, Slc25a3, Akap17a, Pln, Luc7l2,
Pgam1, Pgap6, Bola3, Sptbn1, Eln, Lsm14a, Cxxc5, Rtn1, Srrm2, Psma5, Fhl2, Serpinh1, Nap1l4, Ybx3, Atp5mc2, Galnt2, Sod1, Rps15, Hsd17b10, Slc35f5, Grn, Acta1, Etfb, Wsb2, Coa5,
Rpl32, Hspe1, Mavs, Sdhd, Lmod2, Apoo, H1f0, Src, Ckm, Acta2, Spink8, Ndufv2, Ddx50, Slu7, Timm17a, Igfbp5, Pgk1, Dyrk2, Bri3, Ldhb, Doc2g, Uqcrh, Man1c1, Zfp36l1, Ndufs6,
Sln, Micos10, Mag, Sh3bgr, Lix1l, S100a16, Psmg1, Ntmt1, Pdia3, Eif2s1, Snrnp27, Rpl23, Sparc, Rpl29, Gbe1, Fos, Fads3, Perp, Slc25a30, Bmal1, Lrrc4b, Secisbp2l, Cox8b, Ddx24, Kcna2,
Tcea3, Ddx6, Churc1, Ccdc47, Pde4b, Hand1, Ehd1, Dennd2b, Prph, Cox17, Ostf1, Ldb3, Rpl10, Tbca, Nit1, Dynll1, Klc1, Zfp638, Napa, Swi5, Kmt5a, Rpl39, Hltf, Zeb1, Rraga,
Cisd1, Tmem134, Mpc1, Cbx6, Bsg, Ndufb5, Jun, Txn1, Ptpn11, Acadl, Hspa5, Ndufb10, Nars2, Bach1, Ndufa3, Pitpnb, Schip1, Gja1, Stmn1, Gnb1, Arhgap21, Rps8, Dek, Tpm1, Msl2,
Dnaja2, Qki, Vegfb, Selenow, Fabp4, Aifm1, Kcnt1, Apln, Mrps35, Rpl35a, Rnpep, Cryab, Thada, Pecr, Aph1a, Hrc, Hmgn1, C1qbp, Cox10, Ran, Ndufaf8, Chpt1, Eif2s2, Hibadh, Gpbp1,
Arl2bp, Puf60, Araf, Otud4, Trappc2, Ube2g1, Rhot1, Gpc1, Cisd3, Isg20l1, Bgn, Ugp2, Poglut3, Rps3a, Myadm, Dram2, Cdc42, Fam120a, Pklr, Hopx, Eef1b2, Adam10, Pmvk, Pkig, Ptgis,
Psmc2, Guk1, Mylk3, Stmp1, Dlc1, Rasl10b, Col6a1, Smad5, Lamb1, Tmpo, Mrpl41, Rheb, Slc38a2, Pabir1, Eef1g, Flna, Pkdcc, Tpm2, Dmac1, Pacsin3, Rps6, Zfp330, Postn, C13h1orf115, Pnp,
Cln6, Dsp, Ybx1, Mat2b, Vdac3, Uba3, Rwdd4, Hypk, Cox5a, Cep85, Shb, Kmt2b, G0s2, Dlat, Clpx, Ccnd2, Cavin2, Sert1, Ndufb7, Mllt6, Rps17, Pacsin2
